CRCGN008_HEPG2_24H:P04
Homo sapiens, Harmonizome dataset Carcinogenome Chemical Perturbation Carcinogenicity Signatures

tricresyl phosphate 5.0 um perturbation at 24 h in HEPG2 (Carcinogenome)

Set type: small molecule perturbation
Association: gene-small molecule perturbation associations by differential expression of gene following small molecule perturbation
Measurement: gene expression by L1000 assay

Increased expression (31):
CYCS, PPARG, NR1H2, SSBP2, VAV3, SNAP25, HLA-DRA, MINDY1, MICALL1, CCDC85B, FOS, CDK19, CLPX, MAP7, GATA2, MAPKAPK5, KDM5A, INTS13, SRC, ADH5, NFIL3, JADE2, UBE2S, PCBD1, NPR2,
LTBR, P4HA2, DDX10, CORO1C, GNAI1, PER1

Decreased expression (25):
PCNA TARBP1 TLCD3A NRIP1 LOC124907782 SMNDC1 LDHD CCNB2 DHRS7 RFC2 GNAS HMGCS1 SPAG4 OXA1L SOAT2 CASP7 ANKRD10 BMP4 SQOR DCK COL5A2 THNSL2 ANXA3 PLK2 NINJ1
